Silenced gene: FOXD4L4
Species: Homo sapiens
Database: CM4AI KOLF21J CRISPRi Gene Perturbation Atlas, Harmonizome

Up-regulated genes (257):
WASHC1, DBH, OR52H1, RBM45, VWA5B1, ABCA10, ZMYND15, LOC124902436, ZNF648, TRIM2, CFAP65, CSRP3, APC2, IL12A, AASS, AGTR1, STMN4, NDUFAF2, SPTLC2, COX15, EAF2, PLEK2, BRDT, AWAT2, C13orf46,
NACA2, USP25, ARHGEF38, H1-5, UCN2, OR2AG1, VPS33B, DIPK1B, PTH1R, NPY2R, FBXL8, SERPINB7, SERTAD3, S100A14, INTS10, GPR6, SAAL1, SLC38A8, STK33, LYZL4, ATG13, LORICRIN, SPAG8, CDH22, NPIPB9,
NIBAN3, NAA30, SNAP91, POLR3B, ADGRG1, CCDC154, NCKAP1L, RALYL, HS6ST2, RAPGEFL1, OR14J1, EOMES, ACOT12, LY96, GPRC6A, HDAC4, CLEC19A, POF1B, OR2L2, TCF20, OR5A1, HGFAC, UNC13C, MIOX, IQCE,
CD53, GNLY, CHMP5, NIM1K, MMP13, ZFYVE9, TRPC7, NTN5, SLC6A12, CLN5, MRPL37, CADM2, ITGAL, C11orf71, KNG1, SLC39A8, OR5P3, IL17REL, PUM3, BEND2, C17orf78, PANO1, MMEL1, C11orf87, PROZ,
CPSF4L, PAX8, SLC38A3, EFCAB12, GAD2, TSPAN8, SCNN1G, TRIM29, HLF, H2BC14, GPR85, KCNH4, BLOC1S5, ISLR2, DEFB131B, PSG9, MAP3K5, TMPRSS11D, OR10G3, ATP1A2, PIGB, HAS3, PENK, FITM1, SNX32,
COX8C, UBA7, GRXCR2, SPDYE16, WFDC11, CD68, FZD9, IL2RA, POMT2, FAM209A, DUSP29, SYT5, CD19, TLR8, ZNF207, CACYBP, JPH2, WNT16, TRIM15, ZFYVE26, SSTR3, SIX6, SIGLEC7, RHOXF2, ORMDL2,
RNASE6, SLC28A2, ZNF569, TEX101, FAM107A, VMA21, NSMCE3, LYNX1, TMPRSS11A, OTUD6A, DLG4, HERPUD1, BCS1L, FGFBP2, H2BW2, MED14, CCDC170, CDH20, MYF5, MPND, RASGRP3, SLX1A, MAL, ALG14, CACNA1I,
CLRN2, CLRN1, SAPCD1, PDE6A, ORM2, C2CD4B, CDKN2A, SLC22A8, DAG1, CMPK2, LOC122319696, SLC26A5, TEX13A, NDUFB1, MNS1, FAM90A12, GPR35, EXOC3L1, DSCAML1, LAMB4, DCAF1, EPO, CD180, SUN3, MYEF2,
ACP4, PAX5, TMEM236, KANSL1, AOC1, ARL14EPL, LOC107986837, SLC2A5, PBX3, ABCG5, SACK1C, SNX25, SASH3, PRG4, CABCOCO1, TP53INP2, GNRHR, USP26, H2AC12, CFB, SERPINC1, TMPRSS15, DDX43, IL27RA, CA5A,
FAM161B, H3C2, PGC, WFDC13, JAML, GPR37L1, SMIM35, SNTN, RGPD1, MARCHF10, MANSC4, TMEM116, TMEM208, COL20A1, DIAPH2, NDST1, RGS4, RASGEF1B, ATP12A, MMP20, ATP6V0C, HSF1, ZCCHC14, HAVCR1, PVRIG,
SLC39A10, ARL13A, BHLHA9, IGSF1, DPEP2, MDFIC2, RAB5A
